Organism: Homo sapiens
Source: Harmonizome dataset LINCS L1000 CMAP Chemical Perturbation Consensus Signatures
Set type: small molecule perturbation
Association: gene-small molecule associations by differential expression of gene following small molecule perturbation
Measurement: gene expression by L1000 assay

Increased expression (265):
PDHX, LIMK2, NBR2, PECR, ZBTB24, FDXR, MUC16, RBPJL, LY6E, DDIT3, ANXA4, PTPRU, MTUS1, ZMAT3, FAM174B, PIGZ, TMEM131L, MXD3, TMEM143, PTGIR, KRR1, ACVRL1, SMARCA5, PSPN, DUSP14,
BECN1, ARHGDIG, RAB21, ST8SIA4, OR2C1, DCPH1, SCNN1A, PADI3, SLC6A11, HTR3A, BCL2L10, DAPP1, CNTFR, RAPGEF3, HPS5, BMPR2, BAG1, NOL8, ODAD2, USP9Y, MBD1, JAK3, NOD2, STON1, SLC34A2,
CLDN11, PRSS12, TMEM40, PDE6G, SLC35F6, ABCA3, CCDC40, FANCE, HOXB1, TJP3, RPL10, NAAA, EFNA5, NEK3, MTCL2, BCL9, TNFRSF8, ZNF629, HOXC6, CPOX, NCR2, GSTA4, LDB1, MYRF, OR51E2,
REC8, CYB561, ANXA9, BTG3, CHD3, LSM6, CRLF2, TP53I3, CXADR, ETV5, MSMB, PKD2L1, GTPBP3, DGCR6L, UTY, SLC16A8, MAP3K12, KDM5D, ATG3, TFCP2L1, HOXC4, MAPK9, NPY6RP, RLN1, MYDGF,
PLSCR1, CNOT6, CHMP6, ADPGK, EMC2, PODNL1, PLEKHS1, ADGRL1, ASRGL1, FABP6, DHX58, OCA2, CHAF1B, TAAR5, AGER, BICD2, TAF2, RFX5, PRRG3, ARTN, NUP93, GABRE, LENEP, NHERF4, TGIF2,
IER3IP1, CTDSPL, PTGER3, RAB15, ESPN, TIMM23, WWC1, TNFSF4, MME, PTGER1, LYZL6, STK17B, PGRMC1, FAM182A, KMT2D, RCBTB1, JMJD7, INCENP, TRPV4, AAAS, UBA3, TNK2, LACTB2, DRAM1, NPAS2,
PLD1, SMARCC1, PKD1L1-AS1, SERPINA5, SMPD2, PKLR, OVOL1, MECOM, RAB8B, CEND1, SLC13A4, ZBTB44, TPGS2, ITGB8, SUPT20H, PPP1CB, NCAPD3, CAND1, MMP19, WNT7A, TMSB4Y, SREBF1, ASIC2, TRIM5, GFRA3,
DDX3Y, ABHD11, ABO, MYB, PTGS2, SKIC8, TRMO, GPER1, COLEC12, PIK3C2B, ARFGEF1, PTENP1, AASDHPPT, STAU2, HNF1B, GK3, RWDD2B, ZNRF4, SCN5A, INO80D, DYNC1LI1, PRR15L, SPN, HOXA11, DUSP11,
APOBEC3F, ATR, SLC6A7, ZNF337, CBY1, CD80, DBH, ATP5PO, IL10RB, SPIDR, MMP26, ATP6V0B, FAM66D, AOPEP, ARL6IP5, VDAC1, CCDC85C, GPR87, ZDHHC13, PEX2, DKK2, PPCS, CLCN2, UBE2D2, VPS54,
TSHZ2, RMND1, ERAP2, SFTPD, USP39, SFTPC, CNTN2, EXOSC7, TRPV6, ALDOC, AMH, STRA6, MIPEP, FXYD3, EML4, YTHDC2, CST5, GPR107, VIPR1, FGF23, PNPO, AKT1, CYP2W1, PIWIL2, GJA3,
WDTC1, C1orf35, IL18BP, MORN1, ONECUT1, SEMA3B, TRIM14, ILF2, TMEM94, OR2H1, KLK7, SDK2, PMAIP1, LSP1, CLDN17

Decreased expression (183):
PRSS8, CSF2, CEBPB, KLF2, RAB1B, RPL23AP7, CROCCP3, U2AF2, CDA, GNB1, PPP1R11, EIF3L, ARF1, RAB7A, PAPPA2, PARP8, TATDN2, SH3GL2, COX4I1, ARCN1, MYL12B, CAMP, SALL1, H2BC12, EIF3D,
MARCKSL1, COL4A1, ACTR3, CEACAM8, UBXN2B, NPC2, PHB2, RRN3, MLXIPL, MMP8, STXBP1, ZNF468, STIM1, GRN, PAPOLA, MTCH1, CSRP1, MAPKAPK2, KARS1, GPATCH3, ZNF250, CYP3A4, LASP1, ITM2B, ADAM7,
EEIG1, PEX19, FOXN1, FXR2, S100A12, HES1, TPST2, PLEK2, SH3BGRL3, ZNF202, APC, GPX5, MPG, CERK, B4GALT3, YRDC, CKAP4, KCMF1, SRRD, EIF2AK3, WDR1, DGKI, ADGRL4, IAPP, GRIA2,
RRP12, KDM5B, PLOD2, GRWD1, INTS3, ZSCAN31, DEFA4, KIF4A, FERMT2, ZNF253, ZPR1, NCKAP1, PLOD1, MAF, EIF3F, OLFML2A, SNRPF, RRP8, GFAP, ODC1, ZFX, GID4, STAU1, PITX2, KCTD5,
ACSM5, PAIP1, ECHDC2, BPI, JAG1, PICALM, ZNF410, ZNF302, NDRG1, CUTA, RNF167, MYO1D, HDGF, CDYL, MYL6, MIR600HG, HTRA1, TAGLN, BMP2, SNRNP200, MTMR12, CGGBP1, PARK7, RPS25, ACBD3,
TUBB2A, MLYCD, MAP2K3, LTA4H, PHF8, NR1I2, SLC7A5, SORT1, RNPS1, TADA3, JUND, NSUN5, CCNI, ZNF257, FAM110B, CRYAB, MMP9, CLIC1, PRG2, TMEM184B, TAC3, KPNA4, FAM13A, HINFP, PPP2R1A,
EIF3I, CA14, USP7, SDCBP, M6PR, CHMP3, PHF1, EIF4H, HAS1, PRDM2, SLC39A14, CHRD, SOX9, SUN2, CYP7A1, BAG6, DGKD, TAS2R9, NTAN1, RNASE3, VEGFC, GNG11, GFPT2, SYNCRIP, GYPA,
GPR135, GTF2E2, NID2, GDI2, COXFA4L2, HMGN5, CTSG, PLPP3

Gene list: BRD-K04757670
